LJP007 PC3 24H-NVP-BGT226-3.33
Homo sapiens, Enrichr library LINCS L1000 Chem Pert

Set type: genes differentially expressed after treatment with a drug or compound
Resource: https://clue.io/

Up-regulated or higher (79):
- JUND (JunD proto-oncogene, AP-1 transcription factor subunit)
- TIMP3 (TIMP metallopeptidase inhibitor 3)
- ZBTB16 (zinc finger and BTB domain containing 16)
- SPATA20 (spermatogenesis associated 20)
- ITGB5 (integrin subunit beta 5)
- SELENOP (selenoprotein P)
- STX1A (syntaxin 1A)
- CAPG (capping actin protein, gelsolin like)
- SFXN3 (sideroflexin 3)
- ABCC3 (ATP binding cassette subfamily C member 3)
- AREG (amphiregulin)
- SAT1 (spermidine/spermine N1-acetyltransferase 1)
- GAS6 (growth arrest specific 6)
- PDCD4 (programmed cell death 4)
- SPINK1 (serine peptidase inhibitor Kazal type 1)
- COL10A1 (collagen type X alpha 1 chain)
- MT1H (metallothionein 1H)
- CDKN2A (cyclin dependent kinase inhibitor 2A)
- VEGFC (vascular endothelial growth factor C)
- GCC2 (GRIP and coiled-coil domain containing 2)
- ITGBL1 (integrin subunit beta like 1)
- TANK (TRAF family member associated NFKB activator)
- DNAJC6 (DnaJ heat shock protein family (Hsp40) member C6)
- KIF3B (kinesin family member 3B)
- LGALS3 (galectin 3)
- MYO6 (myosin VI)
- DIPK1A (divergent protein kinase domain 1A)
- EGFR (epidermal growth factor receptor)
- GPNMB (glycoprotein nmb)
- P4HTM (prolyl 4-hydroxylase, transmembrane)
- DARS1 (aspartyl-tRNA synthetase 1)
- MARF1 (meiosis regulator and mRNA stability factor 1)
- PKD1P1 (polycystin 1, transient receptor potential channel interacting pseudogene 1)
- CLCN3 (Cl-/H+ antiporter 3)
- RB1CC1 (RB1 inducible coiled-coil 1)
- VNN1 (vanin 1)
- NPIPA1 (nuclear pore complex interacting protein family member A1)
- HEXB (hexosaminidase subunit beta)
- HLA-B (major histocompatibility complex, class I, B)
- TXNIP (thioredoxin interacting protein)
- VAT1 (vesicle amine transport 1)
- SERINC3 (serine incorporator 3)
- STK39 (serine/threonine kinase 39)
- LAMA3 (laminin subunit alpha 3)
- CTSB (cathepsin B)
- FBP1 (fructose-bisphosphatase 1)
- CPM (carboxypeptidase M)
- ELN (elastin)
- MCOLN1 (mucolipin TRP cation channel 1)
- SEL1L3 (SEL1L family member 3)
- SOX9 (SRY-box transcription factor 9)
- CEACAM6 (CEA cell adhesion molecule 6)
- BHLHE41 (basic helix-loop-helix family member e41)
- JAG1 (jagged canonical Notch ligand 1)
- CPB1 (carboxypeptidase B1)
- PDLIM5 (PDZ and LIM domain 5)
- CHI3L1 (chitinase 3 like 1)
- MTMR9 (myotubularin related protein 9)
- MT1F (metallothionein 1F)
- IDS (iduronate 2-sulfatase)
- ERGIC3 (ERGIC and golgi 3)
- SQSTM1 (sequestosome 1)
- SEMA3C (semaphorin 3C)
- TMBIM1 (transmembrane BAX inhibitor motif containing 1)
- CCN2 (cellular communication network factor 2)
- DUOX2 (dual oxidase 2)
- GADD45B (growth arrest and DNA damage inducible beta)
- TPP1 (tripeptidyl peptidase 1)
- CPD (carboxypeptidase D)
- CDH11 (cadherin 11)
- ZKSCAN1 (zinc finger with KRAB and SCAN domains 1)
- EPAS1 (endothelial PAS domain protein 1)
- GRN (granulin precursor)
- SLC38A2 (solute carrier family 38 member 2)
- MT1E (metallothionein 1E)
- NPC1 (NPC intracellular cholesterol transporter 1)
- OLFM4 (olfactomedin 4)
- INPP4B (inositol polyphosphate-4-phosphatase type II B)
- ENC1 (ectodermal-neural cortex 1)

Down-regulated or lower (80):
ACTC1, ADIRF, AK4, ALDH1A3, ANXA6, ARPP19, BAG3, BNIP3, CALB1, CCNA2, CDC25A, CDK1, CHST2, CNN3, COCH, COTL1, CSRP2, DDX3Y, DTL, EIF5A, EMP2, ENO1, FABP5, FEN1, FGF13,
FGFBP1, FGL2, FOSL1, GINS1, GINS2, GYG1, HBB, HLA-DQB1, HMGB2, HMGCS1, HPRT1, KIF20A, KLK11, LMNB1, MCM2, MCM3, MCM4, MCM5, MRPL12, MYCBP, NETO2, NT5DC2, ODC1, PAICS, PBK,
PCLAF, PCP4, PFKP, PLAAT4, PLCL2, PLOD2, PNP, POLE2, PPP1R3C, PSMA4, RFC3, RGS2, RRM2, SDC2, SFN, SKP2, SLC16A3, STMN1, SUV39H1, TFDP1, TFF3, TK1, TMPO, TNC, TRIP13,
TYMS, UBE2C, UCHL1, WT1, ZBTB18
